chronic lymphocytic leukemia DOID-1040 human GSE6691 sample 786
Homo sapiens, Enrichr library Disease Perturbations from GEO

Study: GSE6691
Set type: genes differentially expressed in disease samples or models against controls
Resource: http://www.ncbi.nlm.nih.gov/geo/

Up-regulated or higher (315):
ABCA6, ABHD17A, ABR, ACADM, ADAM29, ADO, ADORA2A, ADRB2, ADTRP, AGPAT5, AIM2, AKAP12, ALDH3A2, ALDH5A1, AMIGO2, ANKRD36B, ANXA11, APOD, ARHGAP24, ARHGAP44, ARHGEF3, ARID5B, ARMCX6, ASF1A, ATP1B3,
ATP2B4, ATXN1, AZIN1, B4GALT3, BCL2, BICD2, BMI1, BMPR2, BSPRY, BTG2, CARMIL1, CASD1, CBFA2T3, CBX7, CCDC69, CCDC88A, CCR7, CD27, CDC23, CDC25B, CDK14, CDK2AP1, CENPU, CEP68, CHKB-CPT1B,
CHST15, CHST2, CKAP4, CKLF, COL9A2, COL9A3, CREB3L2, CSNK1E, CYFIP1, DACT1, DBI, DDB2, DDX39B, DDX3Y, DENND10, DIPK1A, DNAJB2, DNMBP, DOCK10, DPEP2, DPM3, DRAP1, DUSP2, DZANK1, ECI1,
ENPP2, EP400, ERBIN, ESYT1, FAM3C, FAM50A, FANCL, FBXL15, FBXO21, FCER2, FCGRT, FCMR, FCRL2, FGR, FIG4, FILIP1L, FKBP1B, FMOD, FRY, GAB2, GALNS, GBP2, GCLC, GFOD1, GLO1,
GNPTAB, GPM6A, GPRASP1, GRAMD1B, GRB2, GSAP, H1-10, H4C3, HACD1, HIVEP1, HIVEP2, HLA-DQA1, HMGN3, HMOX1, HSPB1, ID3, IGFBP4, IGFLR1, IGSF3, IL10RA, INPP1, INPP5F, IRAG2, IRF3, ISCU,
ITPKB, KCNN4, KDM5D, KLF11, KNTC1, KRAS, LAX1, LCK, LEF1, LEPROT, LILRA4, LIMS1, LITAF, LOC100505650, LOC100507315, LPIN2, LPL, LRRC8D, LSR, LTBP3, LUC7L, LUC7L3, LYN, MAGED2, MAN2A1,
MAP2K6, MAP3K1, MAP3K5, MARCHF3, MARS1, MCM5, MDFIC, METTL8, MEX3C, MFAP1, MORC3, MORF4L1, MRC1, MRNIP, MRTFB, MTDH, MVP, MXI1, MYBL1, MYL9, MYLK, NAGK, NCOA3, NDUFC1, NEK3,
NFKBIE, NOC3L, NOD2, NOSIP, NPLOC4, NSF, NT5C2, NUP43, OGT, PBX3, PDCD4-AS1, PDGFD, PEBP1, PELI1, PFKP, PFN2, PGGHG, PHKB, PIM1, PITPNC1, PLBD1, PLXND1, PMAIP1, PNMA1, PNMA2,
PPP1R26, PRC1, PRDX1, PRKCZ, PRPF8, PTGER4, PTPN12, PTPN7, PTPRE, PTPRO, RAB11FIP1, RAB31, RABGAP1L, RALGPS1, RAPGEF3, RASA1, RETREG2, RGCC, RGS10, RGS13, RHOC, RNH1, ROR1, RPA1, RPS27L,
RPS4Y1, RRAS2, RUBCNL, RXRA, S100A6, SEC14L1, SECISBP2L, SELENOW, SELP, SEPTIN10, SERINC5, SERTAD2, SETBP1, SFMBT1, SGCE, SGPP1, SH3BP5, SIAH1, SIT1, SKAP1, SLC16A5, SLC35D2, SLC38A1, SLC7A7, SLCO4A1,
SMAD2, SOBP, SPATS2L, SPOCK2, SRGN, ST3GAL5, STAM, STARD7, SYNE2, SYT17, TCEAL4, TCF4, TCFL5, TESC, TFRC, TGFBI, TGFBR3, TGIF1, TM2D3, TMEM268, TNFRSF10B, TNFRSF1B, TNIP1, TOP1, TOP6BL,
TP53I3, TRAC, TRAF1, TRAPPC2L, TRBC2, TRIB1, TRMT11, TTC28, TTN, TUBA1A, TUT7, UBE2E3, UBE2G1, UCKL1, UGCG, USP11, VAMP1, VAMP8, VASH1, VOPP1, VPS26A, WARS1, WDR11, WDR82, WDR91,
WSB2, YBX3, ZAP70, ZBTB24, ZBTB32, ZBTB38, ZC2HC1A, ZC3H7A, ZCCHC2, ZCCHC8, ZNF217, ZNF266, ZNF395, ZNF573, ZNF83

Down-regulated or lower (285):
MANBA, SCPEP1, ZMIZ1, HCK, METAP1, MYO1F, DTX4, SLC25A5, CSGALNACT1, TRAF5, MYO15B, CD22, TRIM13, C1QBP, MAGED4B, TKT, RFTN1, ZDHHC14, PDLIM1, PTGS1, PLAAT4, GLIPR1, DENND3, TPD52, UTP6,
RRM2, IGLV1-44, SSBP2, RPP40, TUBB6, DNAJB1, HHEX, CCR9, ITM2B, PF4, CD72, KLF7, NIBAN1, STEAP1B, NAP1L1, RGS19, ZFAND6, HLA-DPB1, TLE1, LCP1, MAP4K4, LAIR1, SNX2, RBMS1, BANK1,
PTPRK, PRKACB, ELK3, CYB5A, PPA1, HECA, OPN3, XIST, LPIN1, PARM1, LGALS3, RPS26, NR3C2, SUB1, CX3CR1, GLDC, TENT5C, IL15, MLIP, TNFRSF17, S100A8, SMAD3, CD1D, MRPS33, CYBB,
BHLHE41, CD180, BEND5, IGLC7, AMPD2, EIF3H, FYN, IGK, OGFRL1, FCGR3B, TTC13, OSTF1, MYC, ARHGEF6, LTB, PCSK7, DPYD, ID2B, CD247, IGLJ3, HLA-DQB1, DUSP1, RASSF2, SELL, STK17A,
GCH1, TRIB2, SCN3A, CSTA, SSPN, RHBDF2, TESK2, TAF1A, TSPAN13, OSBPL3, HIP1R, CBR3, P2RX5, JAM3, CD79A, CLEC2B, TPST1, STK17B, PTEN, CLEC4A, RNASE6, CORO1C, DSE, H2AC6, LDOC1,
IL13RA1, IGHV4-31, IGLV2-11, DGKD, GNL3, ARMH3, CD81, FLI1, ANXA4, IQGAP2, IGLV2-23, PNP, HECTD4, H2BC21, BIRC3, CASP1, VAV1, CYRIA, VPS37B, GCA, GNG7, SORL1, CD1C, PLSCR1, IQSEC1,
ANXA1, HSPA5, SHOC2, ARL4A, CYAT1, VAV3, CMTM6, SYNPO, CD48, MTHFD1, LOC652493, LYZ, DAAM1, RGS2, CYTIP, ZFTA, TAX1BP3, IGKV1OR2-108, PUDP, TNS3, MARCKSL1, GLRX, HOPX, OSBPL9, MARCKS,
LY86, CRTC3, PIK3C2B, SIK1, PLAG1, LMO2, PIKFYVE, LAMC1, GCNT1, ANXA6, FADS3, LDHB, ZBTB16, DENND5A, IFNGR1, DUSP6, SH3YL1, MACF1, KIF21B, P2RY14, EPB41L2, SATB1, BZW2, PIEZO1, IGLL3P,
UGT2B17, ITGB2, TXNIP, IGKV4-1, PPP3CA, CR2, UBA7, IGL, JCHAIN, ZNF532, ITGA4, MREG, LBR, EIF2AK3, RADX, RCN2, PLXNC1, S1PR1, CSNK1G3, BLCAP, MFSD1, PPBP, LAT2, MPRIP, CCR6,
GADD45B, GALNT10, FCN1, SP140L, NEIL1, HIF1A, GNAI3, JUP, BASP1, NT5E, TES, SQLE, FAM30A, TSPAN3, DGLUCY, ITM2C, CD38, ERAP2, SESN1, SMAGP, DSP, NRIP1, PLAC8, CLC, RFX5,
ZNF37BP, IVNS1ABP, OAT, LRRFIP1, SLC2A5, DDIT4, KLF10, NME1-NME2, SYBU, KLF2, EAF2, CSF2RB, RIGI, CHPT1, GRAMD4, CD14, DSTN, NREP, IGKV3D-15, MNDA, GPR65, MS4A1, RETREG1, WASHC4, TAGLN2,
SREK1, PSME4, SGK1, HEBP1, KLRK1, GSPT2, IMPDH2, LDHA, ALDH2, GPR183
